LJP005 MCF7 24H-GSK-690693-0.37
Homo sapiens, Enrichr library LINCS L1000 Chem Pert

Set type: genes differentially expressed after treatment with a drug or compound
Resource: https://clue.io/

Up-regulated or higher (31):
ACTA2, APOD, CCN1, CCNG2, CD302, CDC50B, CMAHP, CTDSP2, DUSP3, EFHD1, ENPP1, EPS8, FNBP1, GABRP, GLUL, HES1, HSD17B11, IL1R1, MAOA, MMP7, MT1E, MT1M, N4BP2L1, NEDD9, NT5E,
PAPSS2, PDCD4, SLC2A10, TFPI2, UGDH, WASL

Down-regulated or lower (22):
AHNAK2, ARPP19, BBOX1, CXCL14, DDX3Y, EIF5, MAFB, MAGEA12, MAGEA3, MAGEA6, MLLT11, MYH11, MYLK, NOP56, PLN, ROBO1, SLC2A5, TCN1, TFF3, TGFBR2, TSPAN8, TUBA4A
